Gene list: Lidocaine (hydrochloride)_COLO 205
Species: Homo sapiens
Database: Harmonizome dataset Tahoe Therapeutics Tahoe 100M Perturbation Atlas
Description: Lidocaine (hydrochloride) perturbation in COLO 205 cell line (Tahoe Therapeutics)
Set type: drug perturbation
Association: gene-drug perturbation associations by differential expression of gene following drug perturbation
Measurement: gene expression by RNA-seq

Increased expression (100):
- LMO7 (LIM domain 7)
- RNF213 (ring finger protein 213)
- LCN2 (lipocalin 2)
- B2M (beta-2-microglobulin)
- SMAD3 (SMAD family member 3)
- DNAJC15 (DnaJ heat shock protein family (Hsp40) member C15)
- TPT1 (tumor protein, translationally-controlled 1)
- SPTBN1 (spectrin beta, non-erythrocytic 1)
- GCLC (glutamate-cysteine ligase catalytic subunit)
- EXT1 (exostosin glycosyltransferase 1)
- NFAT5 (nuclear factor of activated T cells 5)
- CYP3A5 (cytochrome P450 family 3 subfamily A member 5)
- ANXA2 (annexin A2)
- ARHGAP26 (Rho GTPase activating protein 26)
- EFNB2 (ephrin B2)
- AKAP13 (A-kinase anchoring protein 13)
- TSC22D1 (TSC22 domain family member 1)
- VCL (vinculin)
- LRCH1 (leucine rich repeats and calponin homology domain containing 1)
- PKM (pyruvate kinase M1/2)
- STS (steroid sulfatase)
- EPSTI1 (epithelial stromal interaction 1)
- MYO1E (myosin IE)
- MSI2 (musashi RNA binding protein 2)
- C6orf132 (chromosome 6 open reading frame 132)
- GMDS (GDP-mannose 4,6-dehydratase)
- AREG (amphiregulin)
- RUNX1 (RUNX family transcription factor 1)
- CTNNA1 (catenin alpha 1)
- LPP (LIM domain containing preferred translocation partner in lipoma)
- GAPDH (glyceraldehyde-3-phosphate dehydrogenase)
- PRKCA (protein kinase C alpha)
- IFI6 (interferon alpha inducible protein 6)
- SQSTM1 (sequestosome 1)
- PERP (p53 apoptosis effector related to PMP22)
- LOC112694756 (uncharaterized LOC112694756)
- HCN1 (hyperpolarization activated cyclic nucleotide gated potassium channel 1)
- ASPH (aspartate beta-hydroxylase)
- HLA-B (major histocompatibility complex, class I, B)
- ZSWIM6 (zinc finger SWIM-type containing 6)
- INTS6 (integrator complex subunit 6)
- ITGA6 (integrin subunit alpha 6)
- B4GALT5 (beta-1,4-galactosyltransferase 5)
- ACTG1 (actin gamma 1)
- TNFRSF21 (TNF receptor superfamily member 21)
- SP100 (SP100 nuclear body protein)
- ETV6 (ETS variant transcription factor 6)
- TRERF1 (transcriptional regulating factor 1)
- MX2 (MX dynamin like GTPase 2)
- MYH9 (myosin heavy chain 9)
- TMC5 (transmembrane channel like 5)
- TJP1 (tight junction protein 1)
- HKDC1 (hexokinase domain containing 1)
- ELOF1 (elongation factor 1)
- LAMA4 (laminin subunit alpha 4)
- ERBIN (erbb2 interacting protein)
- MED13 (mediator complex subunit 13)
- CATSPERB (catsper channel auxiliary subunit beta)
- SYNE2 (spectrin repeat containing nuclear envelope protein 2)
- ERN1 (endoplasmic reticulum to nucleus signaling 1)
- SIPA1L2 (signal induced proliferation associated 1 like 2)
- CHST11 (carbohydrate sulfotransferase 11)
- PLSCR2 (phospholipid scramblase 2)
- ITGA2 (integrin subunit alpha 2)
- TM4SF19 (transmembrane 4 L six family member 19)
- EPHB2 (EPH receptor B2)
- PARP14 (poly(ADP-ribose) polymerase family member 14)
- ACTN4 (actinin alpha 4)
- CTBP2 (C-terminal binding protein 2)
- EZR (ezrin)
- MAP7 (microtubule associated protein 7)
- DSCAM (DS cell adhesion molecule)
- ENO1 (enolase 1)
- MX1 (MX dynamin like GTPase 1)
- SLC12A2 (solute carrier family 12 member 2)
- SHB (SH2 domain containing adaptor protein B)
- MUC13 (mucin 13, cell surface associated)
- CTNND1 (catenin delta 1)
- ATP11A (ATPase phospholipid transporting 11A)
- DDX60 (DExD/H-box helicase 60)
- ATP1B1 (ATPase Na+/K+ transporting subunit beta 1)
- YWHAZ (tyrosine 3-monooxygenase/tryptophan 5-monooxygenase activation protein zeta)
- ABCC3 (ATP binding cassette subfamily C member 3)
- SLC2A1 (solute carrier family 2 member 1)
- FTL (ferritin light chain)
- MYH14 (myosin heavy chain 14)
- HSP90AA1 (heat shock protein 90 alpha family class A member 1)
- MGAT5 (alpha-1,6-mannosylglycoprotein 6-beta-N-acetylglucosaminyltransferase)
- GULP1 (GULP PTB domain containing engulfment adaptor 1)
- MYO5B (myosin VB)
- KYNU (kynureninase)
- DST (dystonin)
- MACC1 (MET transcriptional regulator MACC1)
- PABPC1 (poly(A) binding protein cytoplasmic 1)
- ST14 (ST14 transmembrane serine protease matriptase)
- EPB41L1 (erythrocyte membrane protein band 4.1 like 1)
- TM4SF1 (transmembrane 4 L six family member 1)
- EPCAM (epithelial cell adhesion molecule)
- PGK1 (phosphoglycerate kinase 1)
- SEPTIN9 (septin 9)

Decreased expression (100):
MBNL2, COG6, GOLGB1, DNAJC3, P4HB, MON2, PTEN, GFPT1, TMEM39A, SCD, PDIA3, NDRG1, COPA, SREBF2, BCLAF1, AKAP9, SEC24D, CANX, FTH1, GOLPH3L, FNDC3A, MCTP2, PRRC1, TMEM263, UTY,
EIF2AK3, SLC33A1, EPB41, TOP2A, HM13, RAB2A, SRP54, TTC3, PDXDC1, SLC10A7, PHC3, TRAM1, GALNT3, LYZ, PNPLA8, FAM114A1, MTREX, LMAN1, KANSL1, SRBD1, COPB1, GOLGA4, SEC22A, KLHL24, TXNDC11,
FKBP9, A1CF, GRK3, PDIA5, SEC23A, WDR26, RAB6A, NUCB2, CENPF, LCORL, SEC61A1, COG3, PGM3, STARD4, ARF4, TFG, SEC23B, LYSMD3, MMAB, UBR3, SEC31A, CADPS2, GOSR2, INSIG1, SCARB1,
TMF1, ERLEC1, UAP1, MSMO1, USO1, SUCO, ZNF652, ATOSA, GORASP2, UFM1, SEC24A, HNRNPC, TMEM165, MCEE, ZNF841, SPCS2, USP3, CALU, PJA2, JMY, ACBD3, HELZ, ALPK1, TNKS2, FOSL2
